Organism: Homo sapiens
Source: CM4AI KOLF21J CRISPRi Gene Perturbation Atlas, Harmonizome

Up-regulated genes (246):
ABCB4, ACCSL, ACER1, ADAP1, ADORA2A, AGTR1, AHNAK, ALOXE3, ANGPTL3, ANGPTL8, ANXA9, AP1M1, APOH, APOL3, APOL6, ASB9, ASGR2, ATP6V0A4, ATXN7L1, BNIP5, BSPH1, C10orf53, C11orf91, C1orf146, C1orf56,
C1QL2, C6orf58, CABP7, CACNG1, CAPN7, CAPSL, CCDC117, CCDC144A, CCDC61, CCL27, CCNB3, CCR8, CFAP276, CFAP299, CFAP54, CLDN22, CLEC12A, CPB1, CRIP2, CRYBB3, CSNK1A1L, CTRC, CX3CR1, DACT1, DAO,
DBH, DENND5B, DEPP1, DNAAF1, DNAH8, DNMT3A, DNTTIP2, DRC1, DRP2, EDAR, EFCAB12, ELSPBP1, EMX2, ENTPD7, ERVV-2, ETV4, F2RL3, FAM163A, FAM186A, FAM228A, FAM81B, FASTKD4, FBXO47, FCER2, FEZ1,
FGF23, FKBP1C, FLVCR1, G6PC1, GCFC2, GCNA, GCOM1, GFI1, GIMAP4, GINM1, GJC2, GOLGA8H, GOLGA8M, GPR146, GPR25, GRAP, GRHPR, GUCY2F, H4C15, HAO2, HILPDA, HMGCS2, HSPB9, IDO2, IGLON5,
IL12RB2, IRAG2, ITK, ITPRID1, KCTD7, KHDC3L, KIF5C, KISS1, KRT222, KRTAP10-3, LEF1, LGALS2, LONRF3, LOXL4, LRIT3, LRRC46, LRRC71, LURAP1L, LYVE1, MAGED4B, MANBA, MAP3K19, MIA, MMP12, MYO7A,
NCF4, NHLRC4, NKIRAS1, NMNAT1, NOTCH2NLB, NPAS4, NPFF, NRN1, NT5DC4, NUTF2, OLAH, OR10A6, OR10AG1, OR1M1, OR2AG1, OR51A7, OR51B5, OR52N2, OR52N4, ORM2, P2RX3, PCDHAC1, PCDHB6, PCDHGA12, PDE7B,
PDXDC1, PERM1, PGA5, PHYHIP, PKD1L1, PLA2G1B, PLAAT2, PLCL2, PNMA6F, POLR3F, PPBP, PPME1, PRG4, PRR20G, PRRX1, PSIP1, PSORS1C1, PTGER2, PTPRC, PUDP, RAB29, RAB5B, RAD51B, RAMP1, RBM20,
RD3, RHBDD3, RIN1, RNASEH1, RNF183, RPL27A, RPL34, RPL39L, RPS13, RSPH4A, SAA4, SGPP2, SHOX2, SIN3B, SIX3, SLAMF6, SLC11A1, SLC16A11, SLC17A6, SLC22A11, SLC22A16, SLC22A25, SLC25A2, SLC25A3, SLC26A6,
SLC26A9, SLC30A2, SLC30A4, SLC32A1, SLN, SMAP2, SMIM45, SOCS5, SPATA31H1, SPEM2, SPTBN5, SULT6B1, SYNDIG1L, TAF8, TEKT1, TF, TFPI, TGIF1, TIPE3, TMED1, TMEM164, TMEM219, TMIGD1, TNFSF10, TNR,
TOPORS, TRIAP1, TSPAN19, TTC22, UBQLNL, UCHL5, UGT2A1, UGT2B15, UROC1, USP49, UTS2, VCX3B, VGLL3, WDR97, XK, XKR5, YTHDC2, ZMYND10, ZNF396, ZNF654, ZPLD1

Silenced gene: SLC20A1
